HD-specific Set Of Genes (Cluster 14) PMID28499347
Homo sapiens, Enrichr library HDSigDB Human 2021

Study: PMID:28499347
Set type: gene signatures collected for Huntington's disease research
Resource: https://www.hdinhd.org/

Genes (20):
BAIAP2L2 FANCB IDH3G PPIP5K2 LCMT1 FAM149B1 HADHB ANO9 FAM24B COL5A1 DNA2 PRODH BCAP29 RAD51AP1 OR2K2 FAM24A CLN6 CIRBP FGL2 PLCXD3
